CPC015 ASC 24H-nsc 95397-10.0
Homo sapiens, Enrichr library LINCS L1000 Chem Pert

Set type: genes differentially expressed after treatment with a drug or compound
Resource: https://clue.io/

Up-regulated or higher (45):
KPNB1, MAP2K2, XBP1, PRNP, CLEC16A, IL16, KRT5, CEP104, KCNJ12, SLC35A1, MT1G, MEIS3P1, TM4SF1, PGAM1, MELK, BTN2A2, LILRA5, ZNF365, SEC23A, RB1, ADRA1A, TCF20, NRXN2, MAPKAP1, SLC30A3,
NCR3, BIN3-IT1, MTMR7, DTNA, PAFAH1B1, FOXC2, UCP3, LOX, PTPN21, PPOX, ZXDC, LHX3, KDM4A, PATJ, HSPH1, CXCR4, QKI, TDRD3, NBR1, TMPRSS3

Down-regulated or lower (64):
CDK2, ESS2, CIB2, DRD1, ATP6V0A2, ASMT, EIF3M, FOXG1, HOXA6, FAM163A, ADRB3, DYNC2LI1, GFAP, GRN, ABCF3, ALX3, FDPS, ITGAE, USP14, ABCC3, TRIM13, ARHGAP25, COX5A, CHN1, C6orf47,
NTRK2, PRKACA, HPCAL4, HFE, GGA1, APOC4, CHKA, AP3D1, FXR1, CENPS, TIMELESS, CFLAR, CHD7, CASP2, ASAP3, AMZ2, CTDP1, DPYD, CMAHP, BIRC2, CAPRIN2, CCDC25, APBB2, CLN3, BTC,
RAE1, GHR, NOP14-AS1, SPP1, ASGR2, APC2, CTNNA1, CENPM, CLDN18, ABCA2, BFAR, CEACAM5, HCG4, SLC25A16
